Organism: Rattus norvegicus
Source: Enrichr library DrugMatrix
Set type: genes differentially expressed in rat or human cells and tissues after a compound
Resource: https://ntp.niehs.nih.gov/drugmatrix/

Up-regulated or higher (296):
RGD1565157, Abhd14b, Degs1, Usp3, Ybx1, Plbd2, Serpina3c, Dstn, Mat1a, Stmp1, Cd8b, Azgp1, Ugt2b15, Msrb1, Adh1c, Clic2, Crym, Hsd17b10, Atp5f1d, Bri3, Tmt1a, Popdc2, Tst, Cyp8b1, Pxmp2,
Uqcc2, Ctsc, Prdx4, Atp6v1c1, Mrpl14, Hsd17b2, Acaa2, LOC498277, Trir, Cpb2, Ypel3, Prkd3, Uox, Vnn1, Psmb7, Ehhadh, Rab17, Glod5, Ugp2, UGT1A6, Fh, Bcas2, Baat, Lrp11, Yipf1,
Sult2a1, Tnfsf12, Depp1, Adi1, Ppdpf, Crat, Lss, Grpel1, Sar1b, Grhpr, Eif3g, Mrps18b, Cyp3a18, Apoe, Pfkfb1, Sdf4, Numb, Sparc, Lcat, Cpt1a, Acat1, Bsg, Trap1, Apoc1, Slc27a2,
Npc2, Rin2, Mgmt, Pgrmc1, Idi1, Map2k5, Fmo3, Acp3, Tmem50a, Acsl4, Acadvl, Ebp, Hadhb, Fcgrt, Fbxw5, Alb, Cp, Insyn1, Decr1, Pyroxd2, Slpi, Psmb3, Cyp2c6, Tpsb2, Rdh16,
Herpud1, Rpl32, Hmgcs1, Acadl, Cyp2e1, Cfi, Cyp3a23-3a1, Apoa1, Pi4kb, Gnmt, Fgf9, Hsd17b12, Pnp, Psma4, Fgb, Rpl6, Ndufs7, Cnn3, Adra2b, Rnf10, Selenbp1, Banf1, Mrpl9, Agt, Masp2,
Ebpl, Hadh, Gstp1, F5, Slc22a7, Pnpla2, Cpq, Jade1, Mecr, Ak2, Echdc1, Cpt2, C5h1orf50, Wbp2, Psmd4, Tbca, Pemt, Tmem205, Ldhal1, Mpc1, Cd302, Arf5, Fabp7, Trappc6a, Acox1,
Tmbim6, Vtn, Cox19, Amacr, Mpnd, Cdo1, Proc, Slc10a1, Mvk, Mgst1, Iah1, Bola1, Dhrs1, LOC120102456, Mtarc1, Fzd5, Gclm, Clu, Crot, Orm1, Mrpl32, Serpina3m, Psmd6, Selenop, LOC679725,
Sds, Alas2, Hspa8, Stard10, Smcp, Tmem14c, Msmo1, Cisd1, Sdc2, Aldh6a1, Gk, Peli1, Cd63, Suclg1, Mbl1, Lias, Osgin1, Retsat, Puf60, Cib1, Cox7a2l, Eef2, Igfbp2, Ssr4, Serping1,
Rraga, Xylb, Hexa, Cib2, Mlycd, Prph, Eif3h, Cyp2j3, Eci3, Rps11, Canx, Cyp51, Cmbl, Txnip, Psmd3, Acads, Nop53, Acox2, Slc22a18, Cyp2a2, Ephx2, Gdf15, Mvd, Ephx1, Enpp2,
Lrp1, Adora3, Serpind1, Acaa1b, Nrbp2, Itm2c, Col18a1, Exosc5, Fads2, Rae1, Dnpep, Ak3, Acsl1, Mrpl16, Fetub, Aldh3a2, Slc25a20, Bnip3l, Pxmp4, Nit1, Ppp1ca, Tprg1l, Hacl1, Gstm1, Gsta3, Hspb3,
Pccb, Hmgcr, Creg1, Ftcd, Hmga2, Itih3, Fabp1, SULT1C1, Mrpl18, Reep6, Adtrp, Ube2b, Ndufb8, Psme1, Sult1e1, C13h1orf115, Glyatl2, Slc66a2, Smim14, Isca2, Adh4, Csad, Fmo1, Clpp, Mgat3,
Ilk, C9, Scn4a, Ces1c, Stat2, Nlgn2, Fbp1, Pold4, Ppp4r3a, Bach1, Comtd1, Plg, Sc5d, Lamtor2, Acadm, Vps29, Ammecr1l, Mat2b, Isoc2b, Abcb11

Down-regulated or lower (304):
Tsku, Bmal1, Stt3b, Hspe1, Akr1d1, Tat, Pabir1, Me1, Gsta2, Inpp5b, Timm8a1, Rnf8, Hp, Lage3, Ankrd13c, Pecr, G6pc1, Rack1, C1qbp, Urah, Rps20, Vdac3, Arf4, Atp5mc1, Mrpl15,
Ubl3, Acy1, Nipsnap3a, Zc3h15-ps3, Tnfrsf9, Asgr2, Hao2, Insig2, Rpl10a, Manf, Akr7a3, RT1-Da, Crem, Shmt2, Rpl10, Dpys, Nme2, Ddhd1, Phb2, Gabarap, Chmp5, Selenof, Upb1, Plin3, Slc34a2,
Mogs, Slco2b1, Churc1, Gstt3, Wbp1l, Tcp1, Kcna2, Kdelr2, Mst1, Vegfa, Mal2, Immt, Fam111a, Atp6ap2, Nfib, Rps6, Tgoln2, Cycs, Ppp1cb, Ca3, Apoa2, Gclc, Notch2, Hnrnpm, Cdkn1a,
Smad5, Stac3, RGD1565889, Sult1a1, Khk, Tuba1b, Pacc1, Sec11c, Acsl3, Pgap6, Gamt, Cdv3l1, Ran, Ubl4a, Rbbp7, Mgat1, Apoo, Aadac, Abcc6, Ca5a, Creld2, Rbis, Pon1, Isyna1, Sorbs2,
Slc25a25, Ppp1r3c, Rbp1, Rps3a, Rab5if, RGD1564906, Napa, Vps51, Ltbp4, Sdhb, Ddc, Uso1, Cyp2f4, Fasn, Akr1a1, Dcxr, Nipsnap1, Eif2s1, Tyrobp, Cpeb4, Tmed7, Ndufb5, Nfe2l2, Gckr, Dusp7,
Scarb1, Secisbp2l, Plau, Dpyd, Clcn1, Macroh2a1, C4bpb, Pck1, Rab6a, Esd, Rps17, Slc39a8, Rpl39, Spp2, Phlda3, Tmed9, Cdc50a, Swi5, Rpl18, Comt, Rita1, Vmp1, Gjd2, Cxcl12, Tmed2,
Plk2, Ugdh, Sod1, Agpat2, Ldha, Ndufa5, Adipor2, Gpha2, Gucy1b2, Tm9sf2, Irf2bpl, Arhgef19, Gorasp1, Rps19, S100b, Pet100, Babam2, Ccl6, Alcam, Rps8, Avpr1a, C18h18orf32, Atp5mc3, Rnase4, Serpina3n,
Tfrc, Prdx1, Aadat, Nrep, Clk4, Pkdcc, Sert1, Maob, Glul, Itpa, Ibsp, Emc2, Mmp14, Cd14, Ahcy, Gnpnat1, Ssr2, Enpep, Sec11a, Pex5, Pitpnb, Cnot10, Cyp1a2, Rps15, Tsc22d1,
Smpd1, Calm2, Mag, Fth1, Psmd2, Pdcd6ip, Rpl12, Zfp36l1, Arap1, Psmc2, Snrnp25, Acly, Tmem256, Uqcrh, A2m, Nr1h4, Nqo1, Abcc2, Trpm7, Sub1, Copa, Nsun2, Apoa5, Psmg1, Atp5po,
Nt5e, Chka, Pgk1, Serf2, Atp5f1a, Dhtkd1, Slc39a4, St3gal6, Hmgn1, Mtarc2, Fundc1, Tent2, Cyp2c22, C1qa, Mpst, Rdh7, Kank1, Snx3, Havcr1, Hnrnpk, Cox7b, Lman1, Srd5a1, Prodh2, P4hb,
Pklr, Hspa5, Pigr, Ola1, LOC120101643, Gc, Ppa1, Fkbp11, Clpx, Prelid1, Dgat2, Lypla1, Gck, Gbe1, Ctsh, Mgat4b, LOC302085, Rrp7a, Bkgd, G0s2, Id2, Amfr, Prodh1, Pgam1, Cth,
RGD1561181, Tmem97, Txndc15, Dynlt3, Rarres2, Rcbtb2, Spcs3, Cyp2c11, Tpt1, Pah, Sephs2, Akr1c14, Cd74, Pdia3, Itih4, Mcee, Dab2ip, Tram1, Serp1, Tmem176a, Pnrc1, Rab38, Rpl23, Ethe1, Dusp3,
Atp5mc2, Cavin3, Tubb4b, Chchd3

Gene list: Pioglitazone-300 mg/kg in Corn Oil-Rat-Liver-1d
